# Learned Helplessness Synapse Related GSE102965 1

Organism: Mus musculus
Source: Enrichr library RNAseq Automatic GEO Signatures Mouse
Set type: genes differentially expressed between conditions of a GEO RNA-seq study

Up-regulated or higher (250):
2810459M11Rik Abcb1b AC182748.3 Ankrd16 Ankrd28 Ano4 Arb2a Arglu1 Armcx5 Atm Atosa Atp11b Bbs5 BC004004 Bcas1 Bloc1s5 Brca2 Brd8 Btf3l4 Caprin2 Catspere2 Ccdc136 Ccdc162 Cd276 Cd83
Cdh10 Cdkl5 Cenpi Ces2b Ciart Cirbp Col6a3 Cox7c-ps1 Csde1 Cul1 Cyb5rl Cyp2j6 Cyp4f18 Dbp Dclre1a Dcx Ddx1 Ddx3x Dnajc10 Dusp12 Eef1b2 Eef2k Egf Eif2b3 Eif3e
Eif5 Elac1 Esrrb Etv6 Exoc1 Exoc2 Fgfr2 Filip1 Fnbp1 Foxp1 Fra10ac1 Galk2 Galnt5 Ggta1 Gm10286 Gm12895 Gm12896 Gm14391 Gm16485 Gm21698 Gm2237 Gm28299 Gm38356 Gm42857 Gorab
Gsap Gtpbp4 Guf1 Gsr H3f3b Haus6 Hdac9 Heyl Hmgcr Hmgcs1 Hmgn2 Hnrnpdl Hnrnpul1 Hsd3b3 Hsd3b9 Htatsf1 Hunk Il33 Insig1 Itfg1 Kcna4 Kcnk10 Kctd18 Kif5c Kif7
Sco1 Klf7 Lca5 Ldlr Lemd1 Lrrc3 Lyrm9 Manba Map3k7 Marchf6 Mcam Meig1 Mettl13 Mettl24 Mid1ip1 Minar2 Mpc1-ps Mrps5 Mag Myo1d Myo6 Nap1l5 Napsa Ncapd2 Ndfip1
Nek10 Nemp2 Nipsnap2 Nipsnap3b Nkx6-2 Nln Npas3 Cnp Nr1d1 Nrep Nt5c3 Nxpe4 Ogg1 Ola1 Opalin Optn Id3 Otc Pafah1b1 Paip1 Pdlim2 Phldb1 Pkd2l1 Pla2g4e Plekho2
Pllp Plscr1l1 Pms2 Pnma3 Pram1 Prdx1 Prkab1 Prkn Psma5 Ptgr2 Pts Rala Rap2b Rbak Retreg1 Rfx5 Rnf130 RP23-402O17.1 RP24-370L8.11 Rpap3 Rpl10a-ps1 Rpl11 Rpl39 Rpl5 Rpl9
Rps12 Rps27a-ps2 Rrm1 Rsl1d1 Rsrp1 Rtl1 Scarb2 Sema6a Sephs2 Septin4 Serpinb1a Set Aig1 Sgtb Shtn1 Siglecg Slc14a1 Slc20a1 Slc25a12 Slc30a1 Slc30a10 Sat2 Slc6a15 Slc6a9 Smu1
Smyd3 Snrpd1 Snx4 Spaca6 Spata31f1a Spata31f3 Speer4e1 Srp54a Stmn1 Stmn3 Sucla2 Svep1 Sytl2 Tasp1 Tbce Tex47 Tfrc Tlr1 Tm4sf1 Tmem165 Tmem278 Top3a Traf3ip2 Trf Trim36
Triml1 Trmt9b Trub1 Tspan2 Ttll7 Ube2j2 Ufd1 Unk Uqcrfs1 Usp6nl Uvssa Wdr31 Wdr73 Wnt9a Wtip Xpnpep2 Ywhaq Zfp280c Zfp46 Zfp810 Zfp90 Zfp941 Zkscan16 Zkscan2 Zwilch

Down-regulated or lower (250):
9330132A10Rik 9330159F19Rik Aar2 Abcb1a Acin1 Acot11 Actn1 Adam8 Adar Ago2 Ago3 Ak3 Arpp19 Atg9a Atp1a2 B4galt5 Baiap2 Banp BC068281 Bcl6 Bhlhe22 Bicd2 Cachd1 Calr Camk2a
Camkk1 Caprin1 Castor2 Cbfa2t3 Ccdc6 Ccnc Ccng2 Cdh19 Chordc1 Cp Cplx2 Creld2 Crtc1 Crybb1 Cygb Cys1 Daam2 Dapk1 Dcakd Ddi2 Dennd2b Dio2 Dnaja4 Dnajb5 Dnajc3
Doc2b Dok3 Dusp6 Egr3 Elfn2 Epb41l1 Etnppl Fam107a Fam120a Fcho2 Fkbp4 Fn1 Fndc3a Folh1 Fosb Gabpa Galr2 Gbf1 Gfod1 Gjb6 Glul Gm15725 Gm28035 Gm4202 GM42641
Gm45234 Gm8367 Golm1 Gpd1 Gpr17 Gpt2 Grem1 Gse1 H2ac18 H3c14 Hey2 Hipk1 HIST1H2AP Hnrnph1 Homer1 Hsp90b1 Hspa5 Hspa8 Hsph1 Htr1a Htra1 Hycc2 Hyou1 Igf1r Il1r1
Il34 Ints3 Ip6k1 Irf2bpl Irf3 Irs2 Islr2 Itga10 Jcad Kank1 Kcnab2 Kcnc4 Kcnj11 Kdm7a Khdc3 Kirrel2 Klf13 Klhl26 Kpna4 Ksr1 L3mbtl3 Lenep Lrrc8c Luzp1 Magi2
Manf Mapk8ip3 Mast3 Mertk Mknk2 Mlec Mras Mrtfa mt-Atp8 mt-Nd2 Mt1 Mt3 Napepld Ncdn Ncor2 Ndufa12 Nedd4l Neurl1b Nfil3 Nfya Nhsl2 Arc Nptx1 Nwd1 Osbpl6
Otub2 P4ha1 Paqr8 Pcdha7 Pdia4 Pdia6 Pdp1 Pdzd2 Per2 Pfkfb3 Pgbd5 Phip Pias2 Pitpnm2 Pla2g2f Plekha3 Plin4 Ppp1r13b Prdm2 Prkab2 Prr14l Prrt1 Ptms Ptprj Rasd2
Rbm10 Recql4 Rfx3 Rgl1 Rin2 Ripor1 Rngtt Rps12-ps3 Rsbn1 Rtn4r Rundc1 Sbk1 Sdc4 Sdf2l1 Selenop Setd7 Sez6l Sf3b4 Sgsm1 Sgsm2 Shank2 Shisa7 Shoc2 Sipa1l2 Sipa1l3
Slc24a4 Slc2a1 Slc38a2 Smarca2 Smg1 Smox Sntb2 Snx16 Xdh Sox11 Specc1 Spred1 Spring1 Srgap3 Srsf10 Stip1 Sult1a1 Synpo Syvn1 Tm6sf2 Tmem106b TMEM28 Tnfrsf25 Tnk2 Tppp3
Tra2a Trim9 Tsga10 Ttbk1 Ttyh1 Ttyh3 Tuba4a Ubb-ps Ubxn2b Vegfa Xbp1 Ythdf3 Zbed6 Zbtb40 Zbtb7a Zcchc24 Zfp207 Zfp236 Zfp334 Zfp609 Zhx3 Zkscan3 Zmym1 Znfx1 Znrf1

Study: GSE102965
